NR4A1 (DataSet_02_84)
Homo sapiens, KnockTF

Method: differential expression after knockdown or knockout of a transcription factor or cofactor; direction is not given

Most changed genes, in the source's order (500):
LSP1, GRIK3, MOG, B3GALT5, CHRNA3, DPYSL5, ATP6V1G2, LOC643733, EMX2OS, LILRB1, APOA2, CHRFAM7A, PSD3, PADI1, NOS1, DPP6, STOX2, OR4D9, CHIT1, ADAM12, PAQR5, SCHIP1, ZMAT4, ISM2, LOC388942,
PCDH10, CD300LG, COL25A1, ADA2, PTPN3, KLK5, SCNN1B, SRL, PKHD1L1, SLC47A1, SEPTIN4, CDYL2, ADCY2, PRTG, PRELP, KCNQ2, MRO, LOC100240735, H4C12, LOC100289650, SIDT1, HOXD3, KCNH6, OR4D11, SIRPB1,
ASB2, CALCRL, WBP2NL, ZNF462, MIXL1, ALOXE3, ITK, LAMA2, DDX25, NR5A2, FOLH1, SLC35F1, TRIM31, RHCG, AP1M2, SPSB4, BMP7, SIRPB2, RAPGEF4, CGNL1, BAALC, OR10P1, DNAH9, TNC, ATP10B,
DOCK1, PODN, LRRTM4, CRIPTO, DIPK2B, GSDMA, ATP1A2, MTUS1, FCAMR, CRX, ABCG4, WWC1, DNAH2, SLC36A2, RFX4, ZHX2, RGS6, ZFP28, PDE6A, FRMPD1, CCN6, ADAM28, SLC38A11, CDH6, HUNK,
FAT3, CD34, ABLIM1, HRG, TUBA3E, WDR87, LILRB4, RUFY4, ELF5, SLC12A3, C6, IL22RA1, EGFR, CNTN5, FREM2, SLC25A27, LSAMP, LOC100422737, SPP1, OPN1SW, SORBS2, CXCR1, JPH2, HS3ST4, UBL4B,
LCT, SIPA1L2, RGS8, CYP4F8, SLC6A1, DTX3, FHL1, SMO, TMEM174, KIF25, SLC24A4, SYT8, NLRP3, GDNF, KCNJ10, KLK3, PLAC8, GOLGA6C, DPYSL3, PDE1A, CSMD2, MATN3, CCDC190, LOC283332, COL16A1,
B3GAT1, PADI3, FCRL3, ALOX15, SPON1, HRH2, JAG1, LOC284632, PXT1, LEFTY2, BARX2, ACSS3, ZNF385B, ZIC1, L3MBTL4, LRRC15, RIMKLA, OR11A1, EDN2, SEC14L3, ARRDC5, PLXNA4, EFEMP1, DPEP3, C1QL2,
SCN1A, LRRC4C, A2M, C1QC, MFAP3L, TNS4, HLA-G, SNAP91, MPPED2, SLC15A1, GRIA2, AMOT, STEAP4, LPP, GLB1L3, HTR3A, VAT1L, MUC6, ZNF471, COL4A6, LOC339803, MGAM, CCL22, NECAB2, SEZ6,
ITIH3, PRPS1L1, ANK2, SLC4A4, B4GALT6, GRM4, DTX1, C1orf115, CD6, GRAMD1B, GABRA4, CRHR1, KIAA1217, MYO5C, CATSPERT, FBXO40, C10orf67, INMT, ITPK1-AS1, CPA4, DOCK5, CES4A, GRIA3, GARIN3, CDH3,
AFP, RIPOR2, GASK1B, PTPRM, GPR148, WFDC1, CPN1, SHROOM4, DBIL5P2, LOC283731, IHO1, SNRPN, SLC8A3, TIAM1, ADCYAP1R1, ESR1, SLC14A2, ABCC12, NUP210L, FLI1, FLACC1, UMODL1, POTEC, CRIP3, DAB2IP,
MEGF11, RAET1K, FBXW10B, SLC22A16, COL27A1, AZGP1, RAB36, NKAIN1, OR7G3, COL5A3, DSP, SEC14L5, MAEL, OLFML2B, PRICKLE2, KANK4, TAGAP, MYO10, C2orf72, VCAN, KIR3DX1, TBC1D29P, NHERF4, CLNK, FBLN7,
TMEM108, EPHA1, ANO4, ABCA9, PROM2, TDRD9, ACOX2, ONECUT1, JPH1, WDR38, CBLIF, ATP6V0A4, KLKP1, NRXN1, WFDC2, UNC80, CMKLR2, ODF4, CYP4F2, NXNL2, PDGFRA, CSH2, TULP1, PTPRD, LOC100130950,
CA7, KIF6, FAM153A, AGXT, GPHA2, PART1, OR7G2, MS4A7, BCAR4, OR10J3, LENEP, PIK3R5, SLC22A2, TNR, ZMYND15, SHANK2, ALPP, RHO, BDKRB2, C8orf74, LEP, GRM7, ZNF781, LTA, RBFOX3,
APOC2, PTPRG, NRG2, CCDC110, LRRC70, RASGRF1, GOLGA6A, NSG2, P2RY6, GPC5, ARSI, GAS2L2, ACSM2A, INPP4B, IGFBP2, CSH1, LMX1B, SLC5A10, TMCO5A, ITPRID1, DCC, GOLGA6B, OR2Z1, HPGDS, SH2D1A,
ATP5MGL, ACTN3, LOC100133920, DGKG, GPR84, LILRP2, EFR3B, PLA2G2D, GPR119, KRT19P2, LMO3, SEMA5B, SEZ6L, VSX1, NPTX2, PRMT8, GABRR2, CD86, SMYD1, GBP1, FGF23, SYCP3, ST6GAL2, ZC3HAV1L, ABI3BP,
AFAP1L1, CADPS, NPNT, SOX7, CHST15, SFTPA2, ZNF829, FAT4, FLJ45079, FER1L6, ETV3L, ADRA2B, KCNC2, FAM151A, OR1K1, WFDC3, NAV3, SLIT2, CMTM2, KCNIP3, CMTM7, SCUBE2, GCGR, ALS2CL, GJA5,
UST, CYP2B6, NR1H4, MYOC, PGC, SV2C, CAPN11, CYP1A2, NR1I2, SCUBE3, SHE, GRIN2A, TMEM220, MAGEB16, H4C4, SDK1, DDX43, PDE10A, TRIML2, CCDC40, TGM4, HTR1D, USH2A, C4BPB, GNAI1,
SYT6, SLC19A3, RIMS2, SVIL, ACOT2, MYT1L, TSPO2, RDH8, SPMIP6, SGSM1, HSD17B2, CCL25, CIMAP1C, HIF3A, POU5F1P3, LY9, TNFRSF25, GLOD5, IRAK3, GABRP, ENTREP1, BOLL, DMP1, VSNL1, NPR1,
RXFP1, OR10H5, GPX2, CD163, NAALADL2, FAM20C, SMOC1, MAFB, GAB4, SMCR5, PCDHA10, PIK3R6, CD200R1, NLRC5, CTSO, MDGA1, CLMN, HTR3E, ABCC8, KCNJ15, MYOM3, C11orf16, ELOA3P, CNTN2, TRIM61,
CREB3L3, SLC9A7, PHEX, TMEM130, CYP8B1, PEG3, DIO2, ACTL6B, DGCR5, SLC5A11, BEST4, DNAI3, ZBTB7C, OR2AE1, ZBP1, SYT15, C8orf34, DLGAP1, ALDH3B2, ANTXRL, MARVELD3, FER1L4, TYROBP, PDZD2, SIGLEC1
